Muscular Dystrophy C0026850 mouse GSE2507 sample 405
Mus musculus, Enrichr library Disease Perturbations from GEO

Study: GSE2507
Set type: genes differentially expressed in disease samples or models against controls
Resource: http://www.ncbi.nlm.nih.gov/geo/

Up-regulated or higher (278):
2610042L04Rik, Acaa2, Acadm, Aco2, Acta1, Acta2, Actc1, Actr3, Adipoq, Ahnak, Akirin2, Akr1a1, Alad, Angptl2, Ankrd1, Ankrd10, Anxa2, Anxa5, App, Arl2bp, Arl6ip5, Arln, Art1, Atp1a2, Atp2a1,
Atp2a2, Atp5f1a, Atp5if1, Atp6v0c, Azin1, B2m, Bgn, Bin1, Brk1, Btg2, C4a, Cacng1, Capns1, Casq1, Cd59a, Cd63, Cd74, Cdo1, Cebpa, Cfd, Chd4, Chrna1, Chrnb1, Cidea, Cisd1,
Clic4, Clptm1, Cog6, Col1a1, Col4a1, Col4a2, Cox17, Cox6a1, Cox6c, Cox7a1, Cox7c, Cox8b, Cpe, Crip2, Csrp3, Ctsb, Ctsd, Ctsl, Ctss, Cyc1, Cyp2e1, Dbi, Dmpk, Dnaaf10, Dsp,
Dstn, Dync1h1, Dynll1, Ech1, Eef1a1, Eid1, Eif2s3x, Emp1, Eno1b, Entpd4, Erdr1x, Esd, Fabp3, Fasn, Fhl2, Ftl1-ps2, Gadd45a, Gamt, Gatd3a, Gatm, Gdi1, Gja1, Gm10221, Gm10845, Gm11847,
Gm15772, GM19491, GM19558, Gnai2, Gnas, Gpam, Gpd1, Grcc10, Gys1, H19, H2-Aa, H2-D1, H2-Eb1, H2-K1, H2-L, H2-Q7, H2-T11-ps, H2-T22, Hadh, Hadhb, Hcfc1r1, Hif1a, Higd2a, Hint2, Hnrnpm,
Hopx, Hrc, Hsp90ab1, Hsp90b1, Hspa5, Hspa9, Hspb8, Hspd1, Idh2, Ifitm3, Igf2, Igkc, Igkj1, Igtp, Irgm2, Isca2, Isoc1, Itgb1, Bri3, Jund, Lamp1, Ldha, Lmo7, Lpl, Ly6a,
Ly6e, Macf1, Map1lc3a, Mb, Mef2d, Mid1ip1, Midn, Mlycd, Mrfap1, Msrb1, Mt1, Mt2, Mt3, Psap, Myadm, Mybpc3, Myh1, Myh6, Myl1, Myl2, Myl3, Myl4, Myom2, Ndufa2, Ndufa5,
Ndufa9, Ndufb5, Ndufb7, Ndufb8, Ndufs1, Ndufs2, Ndufs3, Nfe2l1, Nipsnap2, Nppb, Nutf2, Oaz1-ps, Oaz2, Ogdh, Pdha1, Pdhb, Pdk4, Peg3, Pgam2, Pgk1, Phyh, Pkm, Plk3, Plp2, Ppia,
Pptc7, Prkar1a, Prnp, Prss23, Psma4, Psmb3, Psme1, Ptms, Pvalb, Rab11b, Rap1gap, Rasa4, Rcan1, Reep5, Rhob, Rnf10, Rpl41, Rps24, Rps27a, Rrad, Rsrp1, Ryr2, S100a13, S100a4, S100a6,
Scd1, Scd2, Scn1b, Sdhb, Sdhc, Sdhd, Selenot, Sem1, Serpinb6a, Sh3bgr, Slc37a4, Slc4a3, Smdt1, Smyd1, Sod1, Sparc, Srsf6, Stx4a, Sumo3, Surf4, Me1, Thrsp, Tkt, Tle5, Tmem119,
Tmem205, Tmem43, Tmsb10, Tmsb4x, Tnfaip2, Tnnc1, Tnnc2, Tnni3, Tnnt2, Tpt1, Tsc22d1, Tspo, Tuba1a, Tuba1b, Tuba1c, Tubb6, Txn1, Txn2, Ubb, Ucp1, Uqcr11, Uqcrb, Uqcrc1, Uqcrc2, Uqcrh,
Uqcrq, Vcp, Xirp1

Down-regulated or lower (322):
4833439L19Rik, Abcb4, Abcc9, Abcd3, Abce1, Acot13, Actb, Actn3, Acyp2, Adcy2, Adsl, Adss1, Agl, Aimp2, Aldh1a1, Amd2, Amot, Anapc5, Ank, Ankrd28, Anxa11, Ap1ar, Arfgef1, Asnsd1, Atf1,
Atl2, Atp5f1c, Atp5mj, Atp5mk, Atp5pf, Atp6v1d, BC004004, Bmi1, Bsg, Bud31, Ca3, Cacna1s, Calm1, Capn3, Cbfb, Ccdc50, Ccdc6, Ccng1, Cct5, Cd24a, Ces1d, Cfl2, Chchd3, Ckm, Clip1,
Clip4, Cmbl, Cnbp, Cops3, Cops6, Coq10a, Cox6a2, Cript, Cse1l, Ctnnb1, Cul3, Dag1, Dctn6, Dnaja2, Dvl1, Dym, Dyrk1a, Eef2, Ei24, Eif1, Eif3c, Eif3e, Eif3j1, Eif4g3, Elob,
Eno3, Eprs1, Etfa, Exoc7, Fam120a, Fem1a, Fmc1, Fth1, Fto, Gaa, Gcsh, Glrx3, Cycs, Gm12693, GM20341, Gm6570, Gng5, Gnpat, Golga5, Golph3, Gorasp2, Gpcpd1, Gpd2, Gpx3, Gsk3a,
Gstm5, Gyg1, H2az1, H2bc4, H3c14, H3f3a, Hba-a1, Hbb-b1, Hbb-b2, Hdlbp, Herc1, Hfe, Hikeshi, Hk1, Hk2, Hspa8, Iars1, Idh3a, Ilrun, Immp1l, Itm2a, Jtb, Kif1c, Kpna1, Laptm4a,
Laptm4b, Lbr, Ldb3, Lgalsl, Lpin1, Lrrc59, Lsm14a, Mapk12, Mapk14, Marchf5, Marchf6, Mbnl1, Mdh2, Micos10, Mir686, Mlf1, Mpc2, Pfn2, Mrpl18, Mrpl23, Mrpl51, Mrps21, Mrps7, Mstn, Mtch2,
Mybph, Myh7, Mylpf, Myoz1, Naa60, Napa, Nars1, Ndufa7, Ndufb3, Ndufb9, Ndufc1, Ndufv3, Nedd1, Nnt, Npm1, Nr1d1, Nr1d2, Nr4a1, Nrap, Nrdc, Nrep, Nudt19, Nudt4, Paip2, Paip2b,
Park7, Pcbp1, Pcbp2, Pdcd5, Pde4dip, Pfkm, Pgm2, Phka1, Phpt1, Phtf2, Pkia, Pla2g12a, Pla2g7, Plekhb2, Pno1, Ppm1a, Ppp1cc, Ppp3cb, Prpf8, Psma1, Psma2, Psma6, Psmc2, Psmc6, Psmd1,
Psmd6, Psme4, Ptp4a1, Ptp4a2, Ptp4a3, Pttg1, Pygm, R3hdm1, Rab12, Rab2a, Rab5if, Rabac1, Rac1, Rack1, Rad23b, Rer1, Rhou, Rmnd5a, Rnf11, Romo1, Rpl10, Rpl10a, Rpl21, Rpl22l1, Rpl23a,
Rpl27a-ps4, Rpl36, Rpl37, Rpl5, Rpl6, Rpl7, Rpl7a, Rpl8, Rplp0, Rps10, Rps11, Rps15a, Rps16-ps2, Rps17, Rps18-ps6, Rps19, Rps2, Rps26, Rps27rt, Rps3, Rps3a1, Rps4x, Rps5, Rps6, Rps6ka2,
Rps7, Rtraf, Ryr1, Sar1b, Satb1, Sec23a, Sec61g, Serpine2, Sgk1, Six1, Skp1, Mup1, Slc25a25, Slirp, Smad4, Smpdl3a, Snhg6, Snrpd2, Snx3, Socs2, Sos2, Ss18l2, Sspn, St3gal6, Strap,
Strn3, Sugt1, Svil, Sypl1, Tab2, Tcea3, Tex261, Tfb2m, Timm23, Tlcd4, Tmem126a, Tmem131, Tmem230, Tnks2, Tnnt1, Tnnt3, Tob1, Tor1aip2, Tpd52l1, Tpi1, Tpm2, Tpm3, Tprg1l, Ttc7b, Ubap2,
Ubc, Ube2b, Ube2d3, Ube2e1, Ube2g1, Ube2l3, Ubl3, Ubr3, Ufc1, Ugp2, Uqcc2, Usp2, Vapa, Vdac3, Vmp1, Vps35, Wnk2, Xpr1, Ybx1, Ybx3, Ywhag, Zfand5
